Gene set: CHRNA9 KO mouse GSE18567 sample 2364
Species: Mus musculus
Database: Enrichr library Gene Perturbations from GEO
Study: GSE18567
Set type: genes differentially expressed after knockdown, knockout, mutation or overexpression of the named gene
Resource: http://www.ncbi.nlm.nih.gov/geo/

Up-regulated or higher (443):
Gm8096, Chka, Tmem120a, Itgam, Bcam, Brap, 6330407A03Rik, LOC552882, B930025B16Rik, AU018740, 4633401B06Rik, 5830417I10Rik, Iqgap2, Chp2, D15Wsu126e, Helb, Rad23a, Phxr4, Sv2c, Gm2223, Serpinf1, Dnm3os, Tgfbr1, Inppl1, 2310008B10Rik,
Bad, Gm4432, Pmm2, Osr1, D930050J11, Mpzl2, B130021B11Rik, 6720475J19Rik, 4631423B10Rik, Gmfb, Tgfb1, 2310050P20Rik, Rgs3, Gprin3, Gjb1, BB211804, Gna12, Msn, D1Ertd646e, Eef1a2, Ahcyl1, Cebpb, Zfp777, Csrp1, Pou4f3,
Supt16, 2610005L07Rik, Tspyl1, Slc12a7, D5Ertd255e, Esx1, Vcl, Oplah, Sec24b, Ptms, Rabac1, Slc8a3, Tuba3a, Pdcd5-ps, Atp6v0e2, Prmt5, D2Ertd640e, Strn4, 8030425K09Rik, Tpgs1, Fzd2, Ago2, Polr1b, Scd2, Kctd12b,
Tnpo2, Ttll1, Dapk3, GM19729, Kmt5c, Gm9900, Bicd2, Gipc1, Sdc3, Mapk8ip1, B230117O15Rik, Zbtb8a, LOC552876, Ajuba, St3gal5, Plekhh1, Hk1, Tubb2a-ps2, Ndrg1, Cxxc1, Malat1, Kif1a, Gatd1, Itch, Ubtf,
Slc4a11, D930017J03Rik, Vars1, Bcl2l1, 9430034N14Rik, Mgat4b, P4ha1, Bdh1, Nktr, Get3, D030041H20RIK, GM7111, Endod1, Pou3f4, Wasf2, Tomm40, Tmem126b, H2ac23, Ldb1, Tcf3, Slfn2, 9130009I01Rik, 130004C03, Wif1, A430081F14RIK,
Veph1, Robo2, Mlh3, B930068K11Rik, Cyp4f16, Timp2, Actb, Il6st, Atrx, Cyp20a1, Zfa-ps, Zc3h18, Snrnp70, Otud4, Mmp14, Gm10997, Acbd3, Slc8b1, Ppp1r37, Tmt1a3, Tfrc, AI314180, Orai3, Cttn, Pknox1,
Luzp1, Resf1, Synm, Slc22a17, Arl2bp, 9530086O07Rik, Ugt8a, Rgs7bp, Emp2, Gpx3, Cadm4, D19Ertd409e, Por, Dnm1, Fus, 9430040K09Rik, Crim1, Ppp5c, Wbp1l, Serinc3, Zc3h11a, Zbtb12, Mob1a, Cpxm1, Abca2,
Scand1, Fuca1, Uck1, Pip4k2c, Zfp322a, Hmx3, Lypd9, Zfp551, Rgs5, Smpd3, A4galt, Amer2, Arf5, C80258, Cygb, Rgs4, Os9, Gtf2i, Aamp, Hmg20b, Pllp, Ctdnep1, Pin1, Fgfr1, Atp9a,
Fads2, Gm2590, Mpdu1, Pcgf6, Dnajb14, Tsc22d1, Rhobtb3, 6030451C04Rik, Zfp458, Mid2, Sirpa, Psap, Tyro3, St3gal4, Cdc42bpb, 4732440D04Rik, Cend1, Hdlbp, Samd8, Abca1, Atp1b2, Pacs2, Esco1, Spop, Dync1li1,
Id1, Nprl3, 5430404G13Rik, Aatk, Hsp90ab1, 2310035P21Rik, Stat5a, Ltbp4, Pramel12, BC005561, B930093H17Rik, Birc2, Cpeb2, Rb1cc1, D9Ertd292e, AU019754, 9330159M07Rik, D230040J21Rik, Gapdh, D10Ertd761e, Rhoj, Rad1, Ehmt2, Mapkapk2, Apoe,
Sult4a1, Cenpb, Eif4a1, Zfp652, Msrb3, Cemip, Ap1s1, Cap1, Rrp1, Spryd3, 1200016E24RIK, Fads6, Map1b, Polr3f, Zcchc3, 4632427E13Rik, 9130022E09, Adam17, Smg5, Oaz1-ps, Sbf1, Plcd3, Irf2bp2, A430061O12Rik, Trp53inp1,
Fbxl19, Gas2l3, Slitrk3, Stom, Cd99, LOC552902, Rab4b, Cfap97, Bloc1s3, Rhoc, Ssbp4, Gli1, Vps35, Dennd2b, 6820431F20Rik, Gpr137c, Pdpk1, Zcchc14, Lypd5, Lrrn4cl, C77651, Eif5a, Rab40c, 9330177L23RIK, Col11a2,
D1Ertd564e, Matn4, Ppp4r4, Cracr2b, Net1, Sod3, Arid4b, Gnb2, C1qa, Cldn9, D730035F11Rik, GM20021, Klra18, D15Ertd30e, A030007N12Rik, Mrc2, Gm5805, Decr2, Ddx6, E030016H06Rik, 6720418B01Rik, Mir124-2hg, Rnf14, Ca11, Dgki,
D10Ertd638e, Pxn, Tcf25, Myl9, Plp2, C77673, Gpc3, D11Ertd80e, Fxyd6, Pum1, Bsg, 8030447M02Rik, Ilrun, Lama4, Csad, Sec61a1, Mob2, Fbxl6, Sympk, Tmppe, Bpnt1, Npas4, Slc13a5, Epb41l2, H2bc18,
Ppp4c, Prkacb, 8030497I03Rik, Fto, Abhd8, Tasor, Pcdhga10, Rps6kb2, Slc12a2, Rflnb, 4930562D21Rik, Arhgap1, Pkn1, Rab5b, Dusp18, Kdm6b, Spns1, Slc29a1, Acin1, Akt1, Top2b, Vps72, 4930595D18Rik, Sgpl1, Podxl2,
Mme, Rab18, Nfe2l1, Rcan1, Ptprf, D8Ertd124e, Steep1, Etnk1, Lpin2, Nedd4, Ap3b1, Zfp36l1, Schip1, D030002E05Rik, Map2, Mapk3, Pagr1a, Klc1, Heg1, Dao, Pfdn2, A130019P10Rik, D8Ertd51e, Slc16a6, Ephb6,
Ggcx, 5830436I19RIK, Oaz2, Cemip2, Nrp, Clstn1, B230205O20RIK, D6Ertd588e, LOC100045796, Txnip, Paqr6, Glmp, Mbd3, Capn1, Ogfr, G6pdx, Eif4g1, Mysm1, Add1, Igfbp5, Pdap1, BB045044, 2810040C05Rik, Arf2, D11Ertd717e,
Fzr1, Mlf2, Hdac7, Smc1a, Pcbp4, Tiparp, GM19773, Cpd, Borcs5, Katnal1, Dync1h1, D17Ertd165e, Fastk, Marchf3, Rtl8c, Ube2g2, Calb2, Satb2

Down-regulated or lower (157):
1110002E22Rik, 2210406H18Rik, 6720422M22Rik, 8030445P17Rik, A530030E21Rik, Acta1, Actc1, Actn2, Prg3, Alox15, Ankrd1, Anxa11, Ap1s3, Asb5, Atp1b4, Atp2a1, Bank1, BB144871, BC055324, Bex6, Bst1, C030034I22Rik, C3, Capsl, Casp1,
Casq1, Cbln1, Cbln1os, Ccl6, Cd244a, Cd33, Cd3d, Cd48, Cd69, Cfd, Chi3l1, Chil3, Cilp, Ckmt2, Clec2d, Clec4b1, Cnpy1, Cox6a2, Coxfa4l3, Csrp3, Cst7, D5Ertd505e, Dhrs7c, Ear1, Ear12,
Ear3, En2, Eno3, Epx, Fam124b, Fcnb, Fcrl1, Fmo5, Fpr1, Fpr2, Gabra6, Gbp3, Gbp8, Gm17750, Gm19980, GM20245, Gpr171, Gpr65, Hhex, Ifi202b, Ifi209, Ifi211, Ifitm6, Igkv12-46, Igkv8-30,
Iglc2, Iglc3, Iglv1, Insm1, Itgb2, Kera, Klk1b9, Klra15, Klra17, Lcn2, Lmod2, LOC433053, Ltf, Ly6d, Ly75, Mcemp1, Mgam, Mlf1, Mmp8, Mnd1, Mrgpra2a, Ms4a1, Ms4a3, Ms4a4c, Mybpc2,
Myf6, Myh1, Myh2, Myh7, Myl1, Myl2, Mylpf, Myom2, Myot, Myoz2, Neb, Neurod1, Nhlh2, Ear2, Olfm4, Olr1, Orm1, P2ry10, Pcp2, Pgam2, Pglyrp1, Pilra, Plac8, Pmaip1, Prdm8,
Prg2, Ptger2, Ptprc, Pygl, Rag2, Rasl2-9, Retnla, Rpl3l, Sbp, Sell, Serpinb1a, Spic, SIGLEC5, Slc28a2, Smtnl1, Tasl, Tceal7, Tmem154, Tmem178, Tmem45a2, Tmem71, Tnnc2, Tnni2, Tnnt1, Tnnt3,
Tpm2, Traf3ip3, Trem3, Ttr, Vip, Wfdc21, Zic3
